Interacts G9A Methyltransferase Drive GSE115024 1
Homo sapiens, Enrichr library RNAseq Automatic GEO Signatures Human

Study: GSE115024
Set type: genes differentially expressed between conditions of a GEO RNA-seq study

Up-regulated or higher (250):
LIMS3, SMAGP, KLF11, RP11-673C5.1, FAM156B, UCK2, MAP6D1, ZNF605, RP11-114M5.1, CDC25A, AC107982.4, BRCA2, PLAGL2, MEST, SCML4, AUNIP, GPR183, ZNF232, CWC22, GNG7, EPOP, CHST10, RGPD4, PLA2G4A, CTD-3214H19.16,
RP11-496I2.5, DPYSL3, PIP4P1, H2BP2, SLC25A26, SRGAP2D, RGMB, CAMK2A, PA2G4, POMK, TOMM6, EFNB3, PRKX, ZNF732, QRSL1P3, HNRNPA1, WBP11, POLR2D, RCC2, AKAP12, RBM23, CD83, METAP1D, AC125232.1, FOLH1,
LSM12P1, RPS4XP1, ZNF701, RPS2P5, ZNF100, SSUH2, LOC102724560, DDN, RAG2, FAM9C, EHMT2, ZNF322P1, TMEM150C, PLAGL1, PER3, PMF1, C1orf174, SMIM11B, IMP3, H2AC21, OFCC1, FGFR4, SLC29A1, COMMD3-BMI1, HOXC5,
ANP32B, MYB, CAMK1D, GPR173, ZRANB1, RP11-775J23.2, ADCY8, H1-0, TXLNG, ZNF385C, DLL3, ZNF551, RP11-500M8.7, CCNB3, PHF5A, ATP6V1E2, TREX1, VN1R84P, NPM1, SMURF1, GPER1, DUS4L, ZNF30, PIGY, SH2B3,
CYCSP45, ZNF607, RPL13AP7, GAREM2, RPL23AP30, LRIF1, TAF4B, MIX23, XXBAC-BPG32J3.22, RGS10, ADNP2, VSTM5, COCH, RP11-814E24.3, NOP16, ZNF525, GINS2, EIF4G2, B4GALNT3, MED28, C8orf33, AC010468.1, ZNF354C, ZNF511-PRAP1, POLR3B,
ACTL8, DZIP1, THG1L, CNKSR3, ASNS, ZC3HAV1L, TNRC6C, MPEG1, GSTM1, NR2C2AP, WNT10B, RP11-598P20.3, ZNF274, RP5-850E9.3, TMEM107, HNRNPAB, MARCKSL1, POTEF, ACAT1, STARD9, RP1-228P16.1, EMP2, H1-1, FSD1, NKX1-2,
ZNF473, RP11-44D5.1, CMSS1, BMP4, ZNF829, EIF4EBP1, ASB13, INPP5A, HOXA4, SRP9P1, HPDL, RAD9B, RPL21P5, H2BC26, ZNF614, NUCLEOLIN, H4C3, SNRPF, EIF3CL, ASIC1, RPUSD4, TGIF2, EIF3KP1, TMEM243, ZYG11A,
NTRK2, SPATA13, ZNRF3, SNX25P1, H2BC14, CMTM4, CYP3A7-CYP3A51P, SLITRK4, RP11-668G10.2, CXCR5, RP11-252A24.8, RPL41, COA7, SMARCD1, CDCA4, ZNF114, POLR1C, ASPNAT, PLD6, RP3-461F17.3, ZSCAN5A, TMEM158, THPO, DUSP2, GAPDHP62,
AP000925.2, REXO4, MTND5P28, RNF125, CACNA1F, GDF9, RP1-97D16.1, MTHFD1L, LYSMD4, AFAP1L1, GGA2, H2BC3, KBTBD8, RASSF9, CABLES1, ZNF695, C9orf152, NPIPA5, TOB2P1, ANKS6, CDCA7L, COX6CP1, POLE2, CTDSP2, CEP152,
TMEM18, FAM171A1, AMER1, AGAP12P, FANCD2, FST, FABP5P7, PRPS1, COL27A1, ZFP69B, TAC4, TRPC6, RP11-403F21.4, LPAL2, GDF5, ZNF32, DTD1, AP000275.65, LRFN1, RP11-204M4.2, SALL4, ITGA4, C9orf153, GUCY1A1, PXYLP1

Down-regulated or lower (250):
TRIM37, RP11-115C21.4, TRAK2, TSPAN18, METTL3, WWC3, LEPROT, ANO4, GALNT9, CCSER2, LIPA, RP11-313P13.4, NHLRC2, CAMK2D, TP53I11, ADGRG6, LTBP1, SAMD8, SAMTOR, TMEM63B, C1orf56, AGPAT1, ANXA8, C3orf49, SDC3,
STX7, ABCC2, PLPBP, MAT1A, CTSZ, FFAR1, PERP, ATP2B4, AHNAK2, RP11-295K3.1, SMCO2, TMEM170B, SPINK6, ENTPD4, SLC44A2, LYG2, CSGALNACT2, TMEM40, SIPA1L2, IRGQ, ASF1A, IFI44L, PRDX3, TMEM71, DYDC2,
TMEM245, TNFSF4, ABCA12, XKR3, PSMB8, EGF, PHLDB2, GBP3, PTPRG, EPB41L4B, CMTM3, RHEB, TBC1D3F, RTCA, RETREG1, KLHL15, EIF2S2P2, BRAF, PNPLA8, STAT3, MICAL1, SFXN3, CTAGE8, MMP19, EFCAB14,
ANKFY1, RAB3D, PCDHAC2, SGTB, LRP11, CYBRD1, FZD6, CCDC107, PLAT, NCEH1, VAT1, ODF2L, CPOX, MAFB, SH3PXD2B, SLC26A2, GM2A, DGKA, DENND10, ERICH6B, PPP2R1B, MAOA, IFI44, CEP170, COL4A5,
CDH16, KCNQ3, SEPTIN4, PDZD11, TMEM33, RASSF6, PLXDC2, PIK3CA, POLR3G, ETNK2, CROT, TTLL7, PTTG1IP, ATP10D, CYP4B1, SSR1, TMEM254, WDFY2, UBE2W, SEMA3B, ABLIM3, HMBOX1, KCNH1, PCDHA12, PIP4K2A,
RC3H2, MALL, MMP14, GALNT4, STRIP2, EDN1, TENT4B, ATXN7L3B, CLIC1, CYLD, SUPT16H, STARD4, CAP2, RO60, ADAT1, HOXA5, RB1, C18orf54, SGCB, SSBP2, HEPH, ADAM21, AKAP10, GPR12, HCFC2,
MYBL1, OAZ1, OSBPL11, SGPP2, FYTTD1, RGS2, CES4A, CCDC25, ATL3, PAK3, PAQR3, ANO10, JAZF1, SLC17A7, KRT14, CUX1, GOSR1, NABP1, ANO6, SAPCD1, FOXQ1, KDM5B, USP32P2, FKBP9, SNX18P1Y,
YIPF1, FSBP, S100A3, NIPAL3, TPK1, PCNA, XXBAC-BCX105G6.12, AC107081.1, KMT5A, CLOCK, PARP9, SLC9D1, ACER2, SCNN1B, SOAT1, MLLT11, TMTC1, C5orf15, MTNAP1, ABI2, CAPN2, CCNG2, NEK7, IBTK, ZNF358,
LMBRD1, TCHH, FAS, SAMM50P1, AZGP1, AC104534.3, RP11-766F14.2, HSPA13, PCDHA1, GMPR2, CLCA2, USP32, POU5F1B, PRNP, NT5C3A, CA8, ARHGAP12, MTFR1L, GNG5, APBB2, PHACTR2, ZFAND6, APLP2, ARL6IP5, FLRT3,
COL17A1, NEBL, TAP1, RAB21, NUF2, COG4, PCDH7, S100A4, BORCS8-MEF2B, INSL4, PON2, ZNF532, PTHLH, GPR161, GPCPD1, DBIL5P2, KCNN1, SLC5A3, GSDMC, ABCD2, DUSP23, MFAP3, GEMIN7, IL1R1, SPRR2A
